Gene list: LJP009 MCF7 24H-KIN001-220-10
Species: Homo sapiens
Database: Enrichr library LINCS L1000 Chem Pert
Set type: genes differentially expressed after treatment with a drug or compound
Resource: https://clue.io/

Up-regulated or higher (80):
- MICAL1 (microtubule associated monooxygenase, calponin and LIM domain containing 1)
- OLFM4 (olfactomedin 4)
- MME (membrane metalloendopeptidase)
- DNAJB2 (DnaJ heat shock protein family (Hsp40) member B2)
- KIAA0753 (KIAA0753)
- ABAT (4-aminobutyrate aminotransferase)
- PEG10 (paternally expressed 10)
- CD24 (CD24 molecule)
- CFD (complement factor D)
- BASP1 (brain abundant membrane attached signal protein 1)
- LEF1 (lymphoid enhancer binding factor 1)
- TCL1A (TCL1 family AKT coactivator A)
- TXNRD1 (thioredoxin reductase 1)
- AKAP8L (A-kinase anchoring protein 8 like)
- NRCAM (neuronal cell adhesion molecule)
- CDKN1A (cyclin dependent kinase inhibitor 1A)
- TGM2 (transglutaminase 2)
- FABP4 (fatty acid binding protein 4)
- HMOX1 (heme oxygenase 1)
- TRIM2 (tripartite motif containing 2)
- TSPAN8 (tetraspanin 8)
- PDCD4 (programmed cell death 4)
- RPS6KA2 (ribosomal protein S6 kinase A2)
- TBX3 (T-box transcription factor 3)
- MTSS1 (MTSS I-BAR domain containing 1)
- GOLM1 (golgi membrane protein 1)
- DACH1 (dachshund family transcription factor 1)
- GDF15 (growth differentiation factor 15)
- CD55 (CD55 molecule (Cromer blood group))
- SLC16A6 (solute carrier family 16 member 6)
- ABLIM1 (actin binding LIM protein 1)
- CCN1 (cellular communication network factor 1)
- SRGN (serglycin)
- CCNG2 (cyclin G2)
- F13A1 (coagulation factor XIII A chain)
- PERP (p53 apoptosis effector related to PMP22)
- H2AC6 (H2A clustered histone 6)
- TENT5A (terminal nucleotidyltransferase 5A)
- SERINC1 (serine incorporator 1)
- OGA (O-GlcNAcase)
- CEACAM1 (CEA cell adhesion molecule 1)
- RABEP2 (rabaptin, RAB GTPase binding effector protein 2)
- TBC1D4 (TBC1 domain family member 4)
- CLIC5 (CLIC family member 5)
- TUBB2B (tubulin beta 2B class IIb)
- PTCH1 (patched 1)
- ELAPOR1 (endosome-lysosome associated apoptosis and autophagy regulator 1)
- ABCC3 (ATP binding cassette subfamily C member 3)
- ALDH1A1 (aldehyde dehydrogenase 1 family member A1)
- CXCL1 (C-X-C motif chemokine ligand 1)
- IGHM (immunoglobulin heavy constant mu)
- SQSTM1 (sequestosome 1)
- LMO3 (LIM domain only 3)
- MVP (major vault protein)
- TOX3 (TOX high mobility group box family member 3)
- BHLHE40 (basic helix-loop-helix family member e40)
- COCH (cochlin)
- PALLD (palladin, cytoskeletal associated protein)
- H1-2 (H1.2 linker histone, cluster member)
- H2BC21 (H2B clustered histone 21)
- CHGB (chromogranin B)
- CXCL13 (C-X-C motif chemokine ligand 13)
- ARG2 (arginase 2)
- CD52 (CD52 molecule)
- TBC1D8 (TBC1 domain family member 8)
- RHOB (ras homolog family member B)
- PHLDA2 (pleckstrin homology like domain family A member 2)
- MAGEA3 (MAGE family member A3)
- YWHAB (tyrosine 3-monooxygenase/tryptophan 5-monooxygenase activation protein beta)
- LUM (lumican)
- DDIT4 (DNA damage inducible transcript 4)
- H2BC5 (H2B clustered histone 5)
- SHTN1 (shootin 1)
- ZDHHC11 (zDHHC palmitoyltransferase 11)
- TPD52 (tumor protein D52)
- CCN2 (cellular communication network factor 2)
- PIK3CA (phosphatidylinositol-4,5-bisphosphate 3-kinase catalytic subunit alpha)
- NEBL (nebulette)
- LGALS4 (galectin 4)
- TUBB2A (tubulin beta 2A class IIa)

Down-regulated or lower (94):
AHSG, AK4, ANK3, APOA2, ATAD2, ATF5, BCHE, C1R, CA2, CAMKK2, CAPN1, CBR3, CCNE2, CDCA4, CDK1, CDKN2C, CFH, CGRRF1, CHEK2, CKAP4, COPS7A, CUL5, CYP2J2, DOK5, DTL,
EXOSC4, F12, FOXG1, FXYD1, GATM, GGH, GINS1, GPX3, GTPBP8, GUCY1A1, GUCY1B1, H2AX, H4C3, HLF, HP, ICAM3, IFRD2, KLHDC3, KRAS, LHX2, LMNB1, LOC100505650, LTF, MAD2L1, MCM5,
MELK, MPZL2, MTHFD1, MUC1, MUC16, NIBAN1, NR1H2, NREP, OLFML3, OXR1, PBK, PLAGL1, POLE2, POSTN, PRDX4, PXDN, PXMP2, RAD51AP1, RFC2, RFC5, RGS4, RPA3, SERPINA1, SLC1A3, SLC37A4,
SMAD1, SORBS3, SRPRA, STC1, TAGLN2, TF, TFPI2, TFR2, THBS2, TMPO, TNFAIP6, TOP2A, TPBG, TRIP6, UBE2C, USP1, VGLL4, WEE1, ZWINT
